Set: Retinoic acid_HEC-1-A
Species: Homo sapiens
Database: Harmonizome dataset Tahoe Therapeutics Tahoe 100M Perturbation Atlas
Description: Retinoic acid perturbation in HEC-1-A cell line (Tahoe Therapeutics)
Set type: drug perturbation
Association: gene-drug perturbation associations by differential expression of gene following drug perturbation
Measurement: gene expression by RNA-seq

Increased expression (100):
- PRELID2 (PRELI domain containing 2)
- GBE1 (1,4-alpha-glucan branching enzyme 1)
- IMMP2L (inner mitochondrial membrane peptidase subunit 2)
- MACROD2 (mono-ADP ribosylhydrolase 2)
- RAD51B (RAD51 paralog B)
- FNDC3B (fibronectin type III domain containing 3B)
- AGAP1 (ArfGAP with GTPase domain, ankyrin repeat and PH domain 1)
- HIVEP2 (HIVEP zinc finger 2)
- ASPH (aspartate beta-hydroxylase)
- WWOX (WW domain containing oxidoreductase)
- SMAD3 (SMAD family member 3)
- FHIT (fragile histidine triad diadenosine triphosphatase)
- ATXN1 (ataxin 1)
- VCL (vinculin)
- SMYD3 (SET and MYND domain containing 3)
- OSBPL10 (oxysterol binding protein like 10)
- ANKRD36 (ankyrin repeat domain 36)
- LPP (LIM domain containing preferred translocation partner in lipoma)
- TBC1D5 (TBC1 domain family member 5)
- NRIP1 (nuclear receptor interacting protein 1)
- LRBA (LPS responsive beige-like anchor protein)
- TEAD1 (TEA domain transcription factor 1)
- SVIL (supervillin)
- BBS9 (Bardet-Biedl syndrome 9)
- ASAP2 (ArfGAP with SH3 domain, ankyrin repeat and PH domain 2)
- RUNX1 (RUNX family transcription factor 1)
- ZNF638 (zinc finger protein 638)
- HSP90AA1 (heat shock protein 90 alpha family class A member 1)
- TRIO (trio Rho guanine nucleotide exchange factor)
- ZSWIM6 (zinc finger SWIM-type containing 6)
- PAX8 (paired box 8)
- HMGA2 (high mobility group AT-hook 2)
- ZBTB20 (zinc finger and BTB domain containing 20)
- ITGB8 (integrin subunit beta 8)
- PCSK5 (proprotein convertase subtilisin/kexin type 5)
- DIAPH3 (diaphanous related formin 3)
- INTS6 (integrator complex subunit 6)
- FNIP1 (folliculin interacting protein 1)
- TJP1 (tight junction protein 1)
- EGFR (epidermal growth factor receptor)
- TMTC2 (transmembrane O-mannosyltransferase targeting cadherins 2)
- SMC4 (structural maintenance of chromosomes 4)
- UACA (uveal autoantigen with coiled-coil domains and ankyrin repeats)
- GSK3B (glycogen synthase kinase 3 beta)
- WWC1 (WW and C2 domain containing 1)
- NEDD4L (NEDD4 like E3 ubiquitin protein ligase)
- HERC4 (HECT and RLD domain containing E3 ubiquitin protein ligase 4)
- TTC3 (tetratricopeptide repeat domain 3)
- CEP128 (centrosomal protein 128)
- SUMF1 (sulfatase modifying factor 1)
- EXOC4 (exocyst complex component 4)
- PDE4D (phosphodiesterase 4D)
- METTL15 (methyltransferase 15, mitochondrial 12S rRNA N4-cytidine)
- EXT1 (exostosin glycosyltransferase 1)
- PICALM (phosphatidylinositol binding clathrin assembly protein)
- PARD3B (par-3 family cell polarity regulator beta)
- CHST15 (carbohydrate sulfotransferase 15)
- ABTB2 (ankyrin repeat and BTB domain containing 2)
- RABGAP1L (RAB GTPase activating protein 1 like)
- KDM6A (lysine demethylase 6A)
- HNRNPA2B1 (heterogeneous nuclear ribonucleoprotein A2/B1)
- LINGO2 (leucine rich repeat and Ig domain containing 2)
- PTPRK (protein tyrosine phosphatase receptor type K)
- KDM4C (lysine demethylase 4C)
- MPRIP (myosin phosphatase Rho interacting protein)
- KIAA1328 (KIAA1328)
- NCEH1 (neutral cholesterol ester hydrolase 1)
- RNF213 (ring finger protein 213)
- SPTAN1 (spectrin alpha, non-erythrocytic 1)
- RALGAPA2 (Ral GTPase activating protein catalytic subunit alpha 2)
- RFC3 (replication factor C subunit 3)
- TRAPPC9 (trafficking protein particle complex subunit 9)
- ERBIN (erbb2 interacting protein)
- DIAPH1 (diaphanous related formin 1)
- SLC35F5 (solute carrier family 35 member F5)
- DOCK1 (dedicator of cytokinesis 1)
- PATJ (PATJ crumbs cell polarity complex component)
- ATXN7 (ataxin 7)
- MYEOV (myeloma overexpressed)
- NFIB (nuclear factor I B)
- MBNL1 (muscleblind like splicing regulator 1)
- USP34 (ubiquitin specific peptidase 34)
- MYO9A (myosin IXA)
- SEPTIN9 (septin 9)
- FLNA (filamin A)
- ECT2 (epithelial cell transforming 2)
- RERE (arginine-glutamic acid dipeptide repeats)
- MYCBP2 (MYC binding protein 2)
- MBD5 (methyl-CpG binding domain protein 5)
- ANXA11 (annexin A11)
- OGDH (oxoglutarate dehydrogenase)
- MACC1 (MET transcriptional regulator MACC1)
- CTBP2 (C-terminal binding protein 2)
- ADARB1 (adenosine deaminase RNA specific B1)
- TMCC1 (transmembrane and coiled-coil domain family 1)
- DOCK5 (dedicator of cytokinesis 5)
- CBX5 (chromobox 5)
- DENND1A (DENN domain containing 1A)
- ARID1B (AT-rich interaction domain 1B)
- ANO6 (anoctamin 6)

Decreased expression (100):
- MT2A (metallothionein 2A)
- GAPDH (glyceraldehyde-3-phosphate dehydrogenase)
- HSPA5 (heat shock protein family A (Hsp70) member 5)
- TPT1 (tumor protein, translationally-controlled 1)
- TMSB10 (thymosin beta 10)
- RPS6 (ribosomal protein S6)
- FTL (ferritin light chain)
- ACTG1 (actin gamma 1)
- PTMA (prothymosin alpha)
- TMSB4X (thymosin beta 4 X-linked)
- B2M (beta-2-microglobulin)
- RPL23 (ribosomal protein L23)
- IGFBP3 (insulin like growth factor binding protein 3)
- RPL12 (ribosomal protein L12)
- KRT7 (keratin 7)
- RPL35A (ribosomal protein L35a)
- HSP90B1 (heat shock protein 90 beta family member 1)
- RPL19 (ribosomal protein L19)
- RPS8 (ribosomal protein S8)
- EIF1 (eukaryotic translation initiation factor 1)
- ENO1 (enolase 1)
- LAMB3 (laminin subunit beta 3)
- RPL34 (ribosomal protein L34)
- ANXA2 (annexin A2)
- HMGA1 (high mobility group AT-hook 1)
- RACK1 (receptor for activated C kinase 1)
- GOLGA4 (golgin A4)
- RPL32 (ribosomal protein L32)
- TPM4 (tropomyosin 4)
- LDHA (lactate dehydrogenase A)
- AHNAK (AHNAK nucleoprotein)
- RPL31 (ribosomal protein L31)
- RPS19 (ribosomal protein S19)
- RPS14 (ribosomal protein S14)
- ARL6IP1 (ARL6 interacting reticulophagy regulator 1)
- DSG2 (desmoglein 2)
- RSL1D1 (ribosomal L1 domain containing 1)
- S100A10 (S100 calcium binding protein A10)
- RPLP1 (ribosomal protein lateral stalk subunit P1)
- RPL8 (ribosomal protein L8)
- TPI1 (triosephosphate isomerase 1)
- RPLP0 (ribosomal protein lateral stalk subunit P0)
- PKM (pyruvate kinase M1/2)
- LMAN1 (lectin, mannose binding 1)
- CANX (calnexin)
- UPP1 (uridine phosphorylase 1)
- RPL35 (ribosomal protein L35)
- YWHAE (tyrosine 3-monooxygenase/tryptophan 5-monooxygenase activation protein epsilon)
- RPS3 (ribosomal protein S3)
- CALR (calreticulin)
- RPS27A (ribosomal protein S27a)
- S100A6 (S100 calcium binding protein A6)
- RPS16 (ribosomal protein S16)
- RPL26 (ribosomal protein L26)
- RPLP2 (ribosomal protein lateral stalk subunit P2)
- H1-0 (H1.0 linker histone)
- CCND1 (cyclin D1)
- RPL5 (ribosomal protein L5)
- APP (amyloid beta precursor protein)
- RPS24 (ribosomal protein S24)
- LOC112694756 (uncharaterized LOC112694756)
- RPL11 (ribosomal protein L11)
- MATR3 (matrin 3)
- EMP1 (epithelial membrane protein 1)
- MYL12A (myosin light chain 12A)
- GNAS (GNAS complex locus)
- FAM162A (family with sequence similarity 162 member A)
- RPL28 (ribosomal protein L28)
- RPL15 (ribosomal protein L15)
- RPL7A (ribosomal protein L7a)
- RPS12 (ribosomal protein S12)
- RPL18 (ribosomal protein L18)
- YBX1 (Y-box binding protein 1)
- EEF2 (eukaryotic translation elongation factor 2)
- RPS13 (ribosomal protein S13)
- TKT (transketolase)
- CSDE1 (cold shock domain containing E1)
- NUCKS1 (nuclear casein kinase and cyclin dependent kinase substrate 1)
- RPS5 (ribosomal protein S5)
- RPS27 (ribosomal protein S27)
- TUBB (tubulin beta class I)
- NPM1 (nucleophosmin 1)
- PGK1 (phosphoglycerate kinase 1)
- RPS23 (ribosomal protein S23)
- PABPC1 (poly(A) binding protein cytoplasmic 1)
- SLC25A36 (solute carrier family 25 member 36)
- WDR45B (WD repeat domain 45B)
- KDM3A (lysine demethylase 3A)
- EPCAM (epithelial cell adhesion molecule)
- ERO1A (endoplasmic reticulum oxidoreductase 1 alpha)
- RPS25 (ribosomal protein S25)
- KRT18 (keratin 18)
- PPP2R2A (protein phosphatase 2 regulatory subunit Balpha)
- RPS29 (ribosomal protein S29)
- RPS11 (ribosomal protein S11)
- SEPTIN7 (septin 7)
- ARF1 (ARF GTPase 1)
- BHLHE40 (basic helix-loop-helix family member e40)
- EIF4A2 (eukaryotic translation initiation factor 4A2)
- RPL14 (ribosomal protein L14)
